# CRCGN017_MCF10A.WT.HP_24H:F08

Organism: Homo sapiens
Source: Harmonizome dataset Carcinogenome Chemical Perturbation Carcinogenicity Signatures
Set type: small molecule perturbation
Association: gene-small molecule perturbation associations by differential expression of gene following small molecule perturbation
Measurement: gene expression by L1000 assay

scopolamine hydrobromide tri-hydrate 33.66 um perturbation at 24 h in MCF10A.WT.HP (Carcinogenome)

Increased expression (26):
PTGS2, C2CD2, HBB, PPARG, SLC1A4, INTS3, HBA1, GATA2, AXIN1, NNT, DCUN1D4, UGGT2, RPL39L, POLE, PTPN3, TYW1, ERCC3, POLR3E, PCDHGA5, DNAJB2, GATB, AGPS, PPP1R1A, EXOSC5, PRRG1,
VPS39

Decreased expression (64):
MSMO1, CCNB1, HMGCS1, KRT14, ITGAE, AKR7A2, TRAPPC3, NR2F6, CD81, SLC7A5, JMJD6, AKR7A3, UQCR10, ADH5, PI3, P2RX5, CYP51A1, TMEM267, TAX1BP3, HS2ST1, S100A14, SPATA2L, MVD, WASHC4, LCN2,
KLF10, CHORDC1, DROSHA, ARID4B, RFXANK, SQLE, CCT5, HSD17B7, OCEL1, CHERP, TOR1AIP2, KRT33A, FUBP3, DDX6, IDI1, CAPZB, TBCA, CHI3L2, LINC02762, H2AZ1, NAMPT, SDCBP, MXRA7, HAPSTR1, SERPINB2,
AAMDC, ACSS3, TM4SF20, P2RX1, ACE2, SAP30BP, IMPA1, CCDC59, GSK3B, DDA1, LAMTOR5, SQSTM1, SPX, CSTA
